CRCGN014_HEPG2_24H:K15
Homo sapiens, Harmonizome dataset Carcinogenome Chemical Perturbation Carcinogenicity Signatures

succinic anhydride 40.2 um perturbation at 24 h in HEPG2 (Carcinogenome)

Set type: small molecule perturbation
Association: gene-small molecule perturbation associations by differential expression of gene following small molecule perturbation
Measurement: gene expression by L1000 assay

Increased expression (18):
E2F2, NOTCH1, MCOLN1, BZW2, MLLT11, CCNF, CCNA1, CYCS, CHMP6, ABCC5, P4HTM, MAP7, PFKL, AMDHD2, KCNK1, EPHA3, KIF5C, CORO1A

Decreased expression (30):
C2CD5 ZNF586 VAT1 LAP3 POLR2I FASTKD5 CDC20 TLR4 TM9SF3 CPSF4 HSD17B11 ST6GALNAC2 TUBB6 DNAJA3 ITGAE PPP2R5E MRPS2 PCNA LDHD SLC35F2 IARS2 ETNK1 OXA1L MAPK13 GNAS
ALDH1A1 CCR5 SNAP91 SPAG4 USP9X
